Gene set: GSE213632_0_v_6_acod1_mouse
Species: Mus musculus (genes given as human orthologs)
Database: Harmonizome dataset RummaGEO Gene Perturbation Signatures
Description: iwat wt hfd strain c57bl/6n high fat diet time 16 weeks sex male vs ewat ko hfd strain c57bl/6n acod1 / high fat diet time 16 weeks sex male (RummaGEO, )
Study: GSE213632
Link: https://rummageo.com/term-search?q=GSE213632
Set type: gene perturbation
Association: gene-gene perturbation associations by differential expression of genes across RNA-seq samples from NCBI GEO
Measurement: gene expression by RNA-seq

Increased expression (18):
- AGT (angiotensinogen)
- ATP6V0A4 (ATPase H+ transporting V0 subunit a4)
- ATP6V0E2 (ATPase H+ transporting V0 subunit e2)
- BEX4 (brain expressed X-linked 4)
- BNC1 (basonuclin zinc finger protein 1)
- CFAP107 (cilia and flagella associated protein 107)
- GATA3 (GATA binding protein 3)
- HOXC4 (homeobox C4)
- KCNG4 (potassium voltage-gated channel modifier subfamily G member 4)
- MROH2A (maestro heat like repeat family member 2A)
- MUC16 (mucin 16, cell surface associated)
- POLD4 (DNA polymerase delta 4, accessory subunit)
- PXMP2 (peroxisomal membrane protein 2)
- SMIM1 (small integral membrane protein 1 (Vel blood group))
- TCF21 (transcription factor 21)
- UBA2 (ubiquitin like modifier activating enzyme 2)
- WNT4 (Wnt family member 4)
- WT1 (WT1 transcription factor)

Decreased expression (24):
- PCDH1 (protocadherin 1)
- CTSB (cathepsin B)
- SLC6A6 (solute carrier family 6 member 6)
- COL5A2 (collagen type V alpha 2 chain)
- DEPTOR (DEP domain containing MTOR interacting protein)
- LHX8 (LIM homeobox 8)
- TBX15 (T-box transcription factor 15)
- ASCL3 (achaete-scute family bHLH transcription factor 3)
- CPT1B (carnitine palmitoyltransferase 1B)
- EBF4 (EBF transcription factor 4)
- UBD (ubiquitin like modifier D)
- FAM184A (family with sequence similarity 184 member A)
- ANKRD22 (ankyrin repeat domain 22)
- SH3BGRL2 (SH3 domain binding glutamate rich protein like 2)
- WNT16 (Wnt family member 16)
- SLC22A7 (solute carrier family 22 member 7)
- PCSK9 (proprotein convertase subtilisin/kexin type 9)
- BMP3 (bone morphogenetic protein 3)
- DPT (dermatopontin)
- NUS1 (NUS1 dehydrodolichyl diphosphate synthase subunit)
- MLIP (muscular LMNA interacting protein)
- MPDZ (multiple PDZ domain crumbs cell polarity complex component)
- MYBPC3 (myosin binding protein C3)
- PRSS12 (serine protease 12)
